# Megestrol_SW 1088

Organism: Homo sapiens
Source: Harmonizome dataset Tahoe Therapeutics Tahoe 100M Perturbation Atlas
Set type: drug perturbation
Association: gene-drug perturbation associations by differential expression of gene following drug perturbation
Measurement: gene expression by RNA-seq

Megestrol perturbation in SW 1088 cell line (Tahoe Therapeutics)

Increased expression (100):
- IGFBP3 (insulin like growth factor binding protein 3)
- COL6A3 (collagen type VI alpha 3 chain)
- TGFBI (transforming growth factor beta induced)
- FN1 (fibronectin 1)
- HMGA2 (high mobility group AT-hook 2)
- AKAP12 (A-kinase anchoring protein 12)
- NRXN3 (neurexin 3)
- GLIS3 (GLIS family zinc finger 3)
- ERRFI1 (ERBB receptor feedback inhibitor 1)
- MYH9 (myosin heavy chain 9)
- F3 (coagulation factor III, tissue factor)
- PSD3 (pleckstrin and Sec7 domain containing 3)
- NAV1 (neuron navigator 1)
- FTH1 (ferritin heavy chain 1)
- MAP1B (microtubule associated protein 1B)
- LOXL2 (lysyl oxidase like 2)
- EGFR (epidermal growth factor receptor)
- CDH13 (cadherin 13)
- EFNA5 (ephrin A5)
- IGFBP7 (insulin like growth factor binding protein 7)
- MKI67 (marker of proliferation Ki-67)
- HIP1 (huntingtin interacting protein 1)
- LAMB1 (laminin subunit beta 1)
- VCL (vinculin)
- VEGFC (vascular endothelial growth factor C)
- COL5A1 (collagen type V alpha 1 chain)
- HIPK2 (homeodomain interacting protein kinase 2)
- ITGA2 (integrin subunit alpha 2)
- ZBTB20 (zinc finger and BTB domain containing 20)
- SEMA5A (semaphorin 5A)
- TENT5A (terminal nucleotidyltransferase 5A)
- VEGFA (vascular endothelial growth factor A)
- PTPN14 (protein tyrosine phosphatase non-receptor type 14)
- ZMYND8 (zinc finger MYND-type containing 8)
- NCOR2 (nuclear receptor corepressor 2)
- PRSS23 (serine protease 23)
- TRIO (trio Rho guanine nucleotide exchange factor)
- CD44 (CD44 molecule (IN blood group))
- LPP (LIM domain containing preferred translocation partner in lipoma)
- RAI14 (retinoic acid induced 14)
- DST (dystonin)
- DCBLD2 (discoidin, CUB and LCCL domain containing 2)
- RAD51B (RAD51 paralog B)
- COL6A2 (collagen type VI alpha 2 chain)
- RUNX1 (RUNX family transcription factor 1)
- CALD1 (caldesmon 1)
- TFPI (tissue factor pathway inhibitor)
- MACF1 (microtubule actin crosslinking factor 1)
- MBNL1 (muscleblind like splicing regulator 1)
- RBMS1 (RNA binding motif single stranded interacting protein 1)
- TTC3 (tetratricopeptide repeat domain 3)
- CDH11 (cadherin 11)
- RAB31 (RAB31, member RAS oncogene family)
- HDAC9 (histone deacetylase 9)
- BNIP3 (BCL2 interacting protein 3)
- ELL2 (elongation factor for RNA polymerase II 2)
- TNS3 (tensin 3)
- SDK1 (sidekick cell adhesion molecule 1)
- JPH2 (junctophilin 2)
- GOLGB1 (golgin B1)
- PRELID2 (PRELI domain containing 2)
- SLC38A2 (solute carrier family 38 member 2)
- KMT2C (lysine methyltransferase 2C)
- SMC4 (structural maintenance of chromosomes 4)
- RABGEF1 (RAB guanine nucleotide exchange factor 1)
- ITPR1 (inositol 1,4,5-trisphosphate receptor type 1)
- POTEF (POTE ankyrin domain family member F)
- ABLIM3 (actin binding LIM protein family member 3)
- RRM2 (ribonucleotide reductase regulatory subunit M2)
- SIPA1L1 (signal induced proliferation associated 1 like 1)
- MARCHF7 (membrane associated ring-CH-type finger 7)
- HERC4 (HECT and RLD domain containing E3 ubiquitin protein ligase 4)
- BACE2 (beta-secretase 2)
- MYOF (myoferlin)
- FNIP1 (folliculin interacting protein 1)
- FMNL2 (formin like 2)
- LOX (lysyl oxidase)
- COL6A1 (collagen type VI alpha 1 chain)
- NECTIN3 (nectin cell adhesion molecule 3)
- ITFG1 (integrin alpha FG-GAP repeat containing 1)
- TMEM158 (transmembrane protein 158)
- FER (FER tyrosine kinase)
- ANLN (anillin, actin binding protein)
- EXT1 (exostosin glycosyltransferase 1)
- SYNPO (synaptopodin)
- DPYSL2 (dihydropyrimidinase like 2)
- ABCA1 (ATP binding cassette subfamily A member 1)
- RIN2 (Ras and Rab interactor 2)
- EIF2AK1 (eukaryotic translation initiation factor 2 alpha kinase 1)
- STAT1 (signal transducer and activator of transcription 1)
- ZSWIM6 (zinc finger SWIM-type containing 6)
- NRP1 (neuropilin 1)
- SLC8A1 (solute carrier family 8 member A1)
- BIRC6 (baculoviral IAP repeat containing 6)
- WDFY3 (WD repeat and FYVE domain containing 3)
- FHIT (fragile histidine triad diadenosine triphosphatase)
- OXR1 (oxidation resistance 1)
- FRMD4A (FERM domain containing 4A)
- TPM1 (tropomyosin 1)
- BCAR3 (BCAR3 adaptor protein, NSP family member)

Decreased expression (100):
TMSB10 UBC GAPDH ZC3HAV1 SDC4 GRB10 HSP90B1 HSPA5 ARID4B COL1A2 CCNI TXNIP SPAG9 PTMA ANXA5 HSP90AB1 WTAP WAC NAMPT ZNF207 HS2ST1 B4GALT5 MT2A SLC2A3 ENO1
SEC31A EEF2 PDIA3 POLR2A FLNB RAB1A SOD2 JUN IL6 B2M LONP2 GNAQ IARS1 RTN4 SEC24D H3-3B GANAB FEZ2 AKT3 RSAD2 PCBP2 PABPC1 SRPK2 GLS2 RPS11
CTNNB1 TRA2A SOS2 RPLP1 YWHAZ DSCAM FAM3C SEC23A IFRD1 RPL32 PPFIBP1 COXFA4 FNDC3B TNFRSF10B CDK7 NFKB1 P4HB ZNF292 RPL23 HDLBP LCOR ABI1 RAB8B RPS27A HOOK2
FTL NOP58 ATRX RLIM HNRNPA1 SEM1 ITM2B DNAJC3 UAP1 CSDE1 ARL8B SEC61G AHNAK ZNF326 ACVR1 ERLEC1 RPS25 TFG APLP2 DNAJC1 OAZ1 ELF2 SKP1 NUCB2 ERC2
